# CPC016 A549 6H-fk 888-10.0

Organism: Homo sapiens
Source: Enrichr library LINCS L1000 Chem Pert
Set type: genes differentially expressed after treatment with a drug or compound
Resource: https://clue.io/

Up-regulated or higher (114):
- WSB2 (WD repeat and SOCS box containing 2)
- CCND1 (cyclin D1)
- BTF3P11 (basic transcription factor 3 pseudogene 11)
- LMO4 (LIM domain only 4)
- HUS1 (HUS1 checkpoint clamp component)
- PPFIBP2 (PPFIB scaffold protein 2)
- WNT7A (Wnt family member 7A)
- IDH3B (isocitrate dehydrogenase (NAD(+)) 3 non-catalytic subunit beta)
- USP15 (ubiquitin specific peptidase 15)
- LDLRAP1 (low density lipoprotein receptor adaptor protein 1)
- NBR1 (NBR1 autophagy cargo receptor)
- LIG3 (DNA ligase 3)
- IGHM (immunoglobulin heavy constant mu)
- ITPR1 (inositol 1,4,5-trisphosphate receptor type 1)
- PLCE1 (phospholipase C epsilon 1)
- IGHMBP2 (immunoglobulin mu DNA binding protein 2)
- ANAPC5 (anaphase promoting complex subunit 5)
- BRD3OS (BRD3 opposite strand)
- SULT1E1 (sulfotransferase family 1E member 1)
- PCNA (proliferating cell nuclear antigen)
- PHKA1 (phosphorylase kinase regulatory subunit alpha 1)
- IL22RA1 (interleukin 22 receptor subunit alpha 1)
- BTG1 (BTG anti-proliferation factor 1)
- PATJ (PATJ crumbs cell polarity complex component)
- MARS1 (methionyl-tRNA synthetase 1)
- WSB1 (WD repeat and SOCS box containing 1)
- NPRL3 (NPR3 like, GATOR1 complex subunit)
- CNPY3 (canopy FGF signaling regulator 3)
- CCND2 (cyclin D2)
- CEP76 (centrosomal protein 76)
- PPP2R5D (protein phosphatase 2 regulatory subunit B'delta)
- PIP4K2A (phosphatidylinositol-5-phosphate 4-kinase type 2 alpha)
- ARHGAP28 (Rho GTPase activating protein 28)
- YME1L1 (YME1 like 1 ATPase)
- HSPB3 (heat shock protein family B (small) member 3)
- PAX4 (paired box 4)
- FAH (fumarylacetoacetate hydrolase)
- CXCR5 (C-X-C motif chemokine receptor 5)
- EHD2 (EH domain containing 2)
- TOX4 (TOX high mobility group box family member 4)
- FRMPD1 (FERM and PDZ domain containing 1)
- UBE3C (ubiquitin protein ligase E3C)
- MRM1 (mitochondrial rRNA methyltransferase 1)
- TAF6 (TATA-box binding protein associated factor 6)
- DBI (diazepam binding inhibitor, acyl-CoA binding protein)
- MLEC (malectin)
- HINT1 (histidine triad nucleotide binding protein 1)
- EAPP (E2F associated phosphoprotein)
- ST8SIA2 (ST8 alpha-N-acetyl-neuraminide alpha-2,8-sialyltransferase 2)
- LRP3 (LDL receptor related protein 3)
- GGCX (gamma-glutamyl carboxylase)
- ETF1 (eukaryotic translation termination factor 1)
- NRXN2 (neurexin 2)
- KNG1 (kininogen 1)
- ITGB5 (integrin subunit beta 5)
- PPIA (peptidylprolyl isomerase A)
- OASL (2'-5'-oligoadenylate synthetase like)
- LPCAT4 (lysophosphatidylcholine acyltransferase 4)
- COCH (cochlin)
- CYP2A7P1 (cytochrome P450 family 2 subfamily A member 7 pseudogene 1)
- JUN (Jun proto-oncogene, AP-1 transcription factor subunit)
- ITGB1BP1 (integrin subunit beta 1 binding protein 1)
- KIF22 (kinesin family member 22)
- HAVCR1 (hepatitis A virus cellular receptor 1)
- COPS7B (COP9 signalosome subunit 7B)
- TCF3 (transcription factor 3)
- ARF6 (ARF GTPase 6)
- NPAS2 (neuronal PAS domain protein 2)
- HUNK (hormonally up-regulated Neu-associated kinase)
- CYP2W1 (cytochrome P450 family 2 subfamily W member 1)
- CDH3 (cadherin 3)
- IGKC (immunoglobulin kappa constant)
- PGAM1 (phosphoglycerate mutase 1)
- PPIC (peptidylprolyl isomerase C)
- IREB2 (iron responsive element binding protein 2)
- UBR7 (ubiquitin protein ligase E3 component n-recognin 7)
- CEP104 (centrosomal protein 104)
- POU3F2 (POU class 3 homeobox 2)
- TCP11L1 (t-complex 11 like 1)
- EPS15 (epidermal growth factor receptor pathway substrate 15)
- SIGLEC8 (sialic acid binding Ig like lectin 8)
- OSBPL7 (oxysterol binding protein like 7)
- NPHP4 (nephrocystin 4)
- ICAM2 (intercellular adhesion molecule 2)
- DTNA (dystrobrevin alpha)
- INO80B (INO80 complex subunit B)
- CPD (carboxypeptidase D)
- IQGAP1 (IQ motif containing GTPase activating protein 1)
- PRNP (prion protein (Kanno blood group))
- PDIA5 (protein disulfide isomerase family A member 5)
- NR0B2 (nuclear receptor subfamily 0 group B member 2)
- EI24 (EI24 autophagy associated transmembrane protein)
- IL13RA1 (interleukin 13 receptor subunit alpha 1)
- COL4A3 (collagen type IV alpha 3 chain)
- PRPSAP2 (phosphoribosyl pyrophosphate synthetase associated protein 2)
- CEP57 (centrosomal protein 57)
- SPICE1 (spindle and centriole associated protein 1)
- PYGL (glycogen phosphorylase L)
- ARHGAP11A (Rho GTPase activating protein 11A)
- HTR5A (5-hydroxytryptamine receptor 5A)
- IFFO1 (intermediate filament family orphan 1)
- LILRB3 (leukocyte immunoglobulin like receptor B3)
- HSPG2 (heparan sulfate proteoglycan 2)
- IFT81 (intraflagellar transport 81)
- TANC2 (tetratricopeptide repeat, ankyrin repeat and coiled-coil containing 2)
- LRPAP1 (LDL receptor related protein associated protein 1)
- ITGA2B (integrin subunit alpha 2b)
- WFDC8 (WAP four-disulfide core domain 8)
- NRP1 (neuropilin 1)
- AOX1 (aldehyde oxidase 1)
- SEC63 (SEC63 protein translocation regulator)
- TCEAL4 (transcription elongation factor A like 4)
- HNRNPA3 (heterogeneous nuclear ribonucleoprotein A3)
- REEP4 (receptor accessory protein 4)

Down-regulated or lower (84):
ABCA2 ABHD5 ADAMTS2 ADGRB3 ADM ADSS2 AIMP2 AJAP1 AKT3 AMZ2 AP1S1 AP3S2 APOC4 ARAP2 ARHGAP25 ARMH3 ARRB2 ASAP3 ASGR2 ATP2A3 ATRX AURKA B3GALT1 B3GAT1 B4GALT3
BAD BEND5 BIN1 BNC2 BTC CACNB1 CALM1 CASP10 CCNF CDH2 CEACAM5 CEP135 CEP85 CHD3 CHI3L1 CHKA CIB2 CNTNAP1 COL5A3 CPS1 CTNNA1 DENR DEPDC5 DHRS9 DIAPH1
DNAJC4 DNAL4 DNPH1 DOK2 DPY19L2P2 DSP DYNC2LI1 EFNA4 EHD1 EIF1AX ELK4 ERG ESRRA ESS2 EVA1B FAM120A FAM215A FMO2 FPGS GAPDH GDI2 GLUD2 GNAT1 H2BC5 HCG4
HLA-DPA1 MMP2 PUM2 SBSPON SGCB TNFRSF4 WDR83OS ZNHIT2 ZSCAN12
